# BRD-A11605036_-666_NPC_24.0_h_10.0_um

Organism: Homo sapiens
Source: Harmonizome dataset LINCS L1000 CMAP Signatures of Differentially Expressed Genes for Small Molecules
Set type: small molecule perturbation
Association: gene-small molecule associations by differential expression of gene following small molecule perturbation
Measurement: gene expression by L1000 assay

Increased expression (142):
1060P11.3, ACBD3, ACSL1, ACSM3, ADD3, ADGRE5, AHNAK2, AKAP12, AKR1B10, AKR1C1, AKR1C2, ALDH1A1, ALDH2, ANKRD28, APOBEC3B, AQP3, ATP1B3, BTK, C1S, CADM1, CBR1, CCL18, CCL2, CD9, CDKN1C,
CDKN2A, CEMIP, CES1, CFD, CHIC2, CLEC3B, CLU, COCH, COL18A1, COL1A1, COL6A1, COL6A2, COL9A3, CPM, CREG1, CSGALNACT1, CXCL1, CYFIP2, CYP4F3, DDX17, DEFB1, DEPTOR, DST, DYNLT3, EDN1,
EGLN1, EPCAM, EPHX1, ERBB3, ETV1, F2RL1, FABP5, FGFR1, FOLR1, GALNT1, GCH1, GET1, GPM6B, GPX3, GRAMD1B, GRB14, GULP1, HP, HPCAL1, HSPA1A, HTATIP2, IGF1R, IGFBP4, IL4R, IRS2,
KAT6B, KRT15, KRT16, LRPAP1, LTF, MAFB, MAST4, MBNL2, MRPL19, MS4A3, MTA1, MUC1, MXD4, MYO5C, NCK1, NFE2L2, NOS3, NOTCH3, NR1H2, NSMF, PCDH9, PDGFA, PDLIM5, PERP, PIR,
PLEC, PLTP, PTGDS, RAP1GAP, RBM47, RBP4, RELB, RGS5, RNASET2, RRAGD, S100A11, S100A13, SCNN1A, SERPINA3, SFRP1, SLC1A4, SLC6A14, SLPI, SORBS2, SPINT2, SPRR2B, SPTBN1, SQOR, ST6GALNAC2, STAMBP,
STAR, SYK, SYNE3, TACSTD2, TCN1, TFF1, TFPI, TGFBR2, THBS4, TM4SF1, TNC, TNS3, TRIM29, VSNL1, WFS1, XBP1, ZNF185

Decreased expression (72):
RNASE6, PRPF40A, FKBP1A, CAMK2N1, CAP2, MDFIC, PEA15, CD163, TPM2, DPYSL3, TRIL, CDC42EP3, CXCL14, HOXB2, ZNF395, SULF1, PBX1, SOWAHC, PDGFC, MEIS2, TRIB3, IFI16, RND3, PPP2R5E, ARHGDIB,
SEC63, CLEC2B, TXNDC9, H1-10, EIF5, NEB, CD164, GREM1, NIBAN1, ZFP36L1, HPGD, RGS1, PKP2, CPE, SHB, NXN, HOPX, NDN, IFRD1, SPINK1, CTSH, LDLR, LMO3, CXCL10, TMSB15A,
PDLIM3, RPS4Y1, INSM1, TUBB2A, HSP90B1, TULP3, SLC2A10, TGFBI, RPL10, THBS1, TRD, IER5, SEMA3C, SOX11, KRT20, PIN1, PID1, SUPV3L1, TOX3, MMP10, NELL2, GJA1
